BB-42-FF52_10uM
Homo sapiens, Harmonizome dataset NIBR DRUG-seq U2OS MoA Box Gene Expression Profiles

Dose=10uM, Midostaurin, Flt3 (FLK2/STK1) Inhibitors;Angiogenesis Inhibitors;Inhibitors of Signal Transduction Pathways;Protein Kinase C (PKC) Inhibitors targeting FLT3, PRKCQ (Novartis, 9829523)

Link: https://pubchem.ncbi.nlm.nih.gov/compound/9829523
Set type: drug perturbation
Association: gene-drug perturbation associations by differential expression of gene following drug perturbation
Measurement: gene expression by RNA-seq

Increased expression (524):
TIMP1, ID3, MT1E, TCIM, FTH1, RACK1, PMEPA1, SQSTM1, SOD2, RPL13A, ITM2C, TMSB10, RPL3, IER3, NNMT, HRNR, SERF2, MT2A, CTSB, EEF1D, RPS2, TPT1, RPL15, CEBPB, MRPL13,
RPL4, RPL19, NPC2, BEST1, KRT17, RPLP2, INSL4, S100A2, RPL28, ITGB5, GPX4, RPLP1, GNG11, RPS4X, NR4A2, EIF1, IL18, VGF, MT1X, FTL, RPL23, RPL27A, RPL7A, NOP53, TM4SF1,
GDF15, VIM, RPS11, CLTB, EEF1A1, SMOX, IL6, RPL32, LAMA1, CD59, RPL26, MMP10, MAFK, AVPI1, RPL37, MT1H, RPL38, RSL24D1, CDPF1, RPL31, CSRP1, RPS24, COX6B1, GLRX, RPL12,
RPL10A, NR4A3, EIF3L, CSNK1E, RPL8, GSTO1, SCG5, RPS19, SHC1, IGFBP7, NBEAL1, RHOB, YPEL3, RPL29, MAP2K3, GABARAP, RPL9, IER2, RPS13, RPS6, UBA52, MCL1, RPS8, ID1, OLFM1,
SLC25A6, RPS18, MIMS2, YBX3, ATF4, RPL14, RNASEH2A, DUSP2, FAM177B, NOP10, PLXNB2, RPS20, TNIP1, CCL20, RNASEK, PFDN5, BEX2, GABARAPL1, RPS25, KIFC3, SMIM29, RPL6, A2M, PDK4, IL11,
RPS15, NR4A1, EIF3K, HDAC5, RPL22, NUPR1, GSTP1, RPS9, VAT1, ITPRIP, RPS27L, C11orf86, PHC2, TOM1, SH2D5, ERCC1, RPS10, RPS27A, EIF3F, LAMTOR1, TGM2, TAF10, TIMP2, RPL18A, EPAS1,
VEGFB, RELB, CHI3L1, RHOC, RPL5, RPS3A, RPS16, OPTN, ZYX, PPFIBP1, FOXO1, ANTXR1, CST3, BBC3, IMPDH2, GRN, HTRA1, TNFRSF12A, TSC22D1, MAGED2, PIK3IP1, RPSA, OCIAD2, PTPRN, ENO3,
IGFBP5, CSNK2B, COX4I1, S100A6, CXCL8, BAX, UBE2QL1, PHLDA3, WDR45, OAS1, GCNA, CYFIP2, TLE5, MYL12A, PDE10A, ITGA2, CCL3, RPS7, RPL27, RCSD1, KRT81, SFTPA2, MAFF, RPL7, NDUFB4,
TRIM8, KLF2, MGAT4B, IRAK2, ERGIC3, CHURC1-FNTB, RPL35A, B2M, DCBLD2, FURIN, SAT2, NFKBIA, EEF1B2, GRAMD1B, MIF4GD, TRAF1, MZT2B, ATP5MC2, ASB1, C8orf82, IGFBP4, CD63, SLC25A5, AEN, EEF1G,
TUBA1A, TRAPPC6A, RPS21, HS1BP3, ABTB1, CLDN1, RPS23, XDH, AMTN, APEX1, LIMD2, TSPAN11, ZC3H12A, DUSP12, ZFHX3, PCBP2, CREB5, COL4A2, BMP2, LTAP1, SH3BGRL3, SSR4, EGFR, SDC4, TMBIM6,
RPS27, MCRIP1, NR3C1, MZT2A, BMP6, LUM, TFE3, S100A11, PPP1R15A, BLOC1S1, GMFG, HLA-A, MXD4, KDM7A, LTBR, RPL36AL, BTG1, MMP3, UBXN6, SFRP1, PRAF2, SMOC1, MEI1, TNS4, MS4A15,
SPNS1, ARPC1B, CLSTN1, RPL34, DLGAP4, CSTB, LCE1C, CYSTM1, MRNIP, LGALS3, C3, TMEM134, SLC25A45, POLD4, RIMKLB, RPL11, EDA2R, CTDSP2, RPL30, FAU, IL32, ATP6V0E1, SERPINE2, CEBPD, ACTA2,
FLRT2, VMP1, ZER1, TPRG1L, CELF6, TAPBP, NFKBIZ, GAS1, HEXA, WIPI1, HNMT, ARRDC1, MMP9, LYPLA2, NFKBIE, HEBP2, MDH2, TOLLIP, PPP1R3C, CEMIP, SAA2, RNF185, COMMD6, FAM167A, SLC25A37,
FGF5, KCNH8, WASF2, NACA, FRMD6, PLEK2, MSRB2, SPHK1, COPRS, LRRC8A, CD44, PRKAR1A, GPR176, ANTXR2, KANK3, NCK2, RPS3, PNRC1, CATSPER1, SOX17, FUCA1, BIRC3, TAX1BP3, EIF3D, BDNF,
LRRC41, RPS5, TSHZ2, PLK3, TMEM219, SMIM24, POLR1D, SAMD4A, CUTA, BCL2L1, SOX4, RCAN1, CTPS1, FAM89B, GNAS, CHMP1B, CORO2B, LRP10, UBXN1, TNFAIP1, CLTA, CASP4, CYGB, RPL35, EI24,
CCN2, EGFL7, HERPUD1, RPS17, TSC22D3, DCTD, TP53I3, KIF3B, ADGRG1, CTTN, PI4K2A, IGBP1, KCNG1, KLHDC8A, TGFA, NEDD9, GFPT2, OST4, OSBP2, MPG, TRIB3, CRYAB, RGL2, PABPC1, LAIR2,
ZNF853, SPINK1, ALKBH7, AEBP1, HIVEP2, ITGA3, TMEM151B, NBDY, RNPEPL1, DDIT3, MYL12B, NAT16, RPL36, ARHGEF18, RASGRF1, TNFAIP3, APOBEC3C, RPL23A, RNF10, SPRY2, MTMR14, EIF3H, GALE, FMNL1, ZNF319,
TNFRSF14, ABCC3, WBP1, MAP1LC3B, SLC66A1, SERTAD1, C12orf57, TADA3, SNF8, ZNF219, TMEM258, ASIC3, ZMAT3, TRIML2, RPS12, RNF103-CHMP3, SYF2, C1orf56, SERINC3, AHRR, EVA1C, SMAGP, TNFRSF10B, EXOC7, ETNK2,
PTGS1, KLHL21, MT1B, TEP1, ARSG, PAEP, SCRT1, PLEKHO1, HARBI1, EPHB6, LY6E, HLA-E, SERPING1, GOLT1A, BET1L, LPXN, CD55, DNAJB2, NFKB2, ILK, NSMF, IFITM3, CEP170B, COL4A1, RPL18,
FBXW5, SSR2, SCAND1, HPCAL1, EIF4B, CLCN7, DRAXIN, HLA-B, TMEM127, ESRRA, THNSL2, SGK1, ROBO4, PPP1R18, GALNS, RAB5B, SLFN5, GRHL3, KLHL36, ORAI3, COMMD3, RSPH3, MEF2D, IGFL2, ARL8B,
RHOF, KIN, LRFN4, TMEM94, RDH10, TCTA, MAP3K13, WDR81, SLC30A1, DPYSL4, EMP1, CTSD, RASGEF1C, FDXR, ABHD2, ANXA4, NOD1, CAPRIN2, KRT7, TXNIP, LBX2, HTATIP2, AXIN1, UXT

Decreased expression (584):
CENPM, DHRS2, RRM2, COTL1, JPT1, TFDP1, DTYMK, AP1M2, PDLIM1, EDN2, THY1, SRMS, TPI1, TK1, GINS2, SDF2L1, CCNE1, CENPX, HSPA1A, MCM3, HSP90AB1, CXCL14, HNRNPD, CCT7, STMN1,
MAGED1, CLPTM1L, PDZD2, EIF4EBP1, MYBL2, REXO2, NDUFAF8, CAV1, PGK1, ATP5MC1, COX8A, ENO1, EIF6, E2F1, UBE2C, KRT80, PRDX1, POLA2, MRPL14, GLS2, PSMC3, BDH1, PCLAF, TEDC2, LSM7,
MYEOV, BMP4, NF2, ECHS1, TNNT2, XRCC6, ATOX1, CYCS, CDC45, SERPINH1, HNRNPAB, SNRPB, BIRC5, CPA4, FEN1, DCTPP1, TMEM109, FLOT1, NPPB, CCNI, MTHFD1, NUP62, KRT75, POP7, TUBG1,
SPTB, CALM2, AKR7A2, HNRNPA2B1, CCDC80, DNAJC5, TUBB, MAB21L4, CSE1L, CALR, FKBP4, HDGF, KCNN4, HAUS8, SUMO2, MELK, TMEM45A, CMSS1, HRCT1, LOC112694756, POLR3K, TPM1, SIVA1, PPIE, TMSB4X,
PLCXD1, MTHFD2, OAZ1, CDK4, VPS72, RPN1, DYNLL2, DCXR, RANBP1, PKMYT1, CLDN4, SRSF2, TAGLN, UCP2, CDC6, NME1, MYL6, THOP1, TUBA3C, KANK2, PSMD2, SHCBP1, GSTM4, DPYSL3, POLR1A,
AURKB, LRRC20, MRPS11, DNAJA1, PLOD1, PACSIN3, MCM7, FANCA, TMEM37, RFC2, DNMT1, LMCD1, MXRA8, JTB, UQCC2, DNAJB1, MCM4, AP2M1, NT5DC2, LAYN, PTMA, TENT5B, ANXA2, ORC6, EIF5AL1,
NUDC, DTL, KCNMA1, USP5, EDARADD, KRT10, DNAJC9, PPM1G, CENPF, NAA38, MAPK12, YBX1, TMEM106C, GPX8, HAPLN1, CYB5A, ZNF404, PAFAH1B3, HNRNPDL, DHX30, NTHL1, TUBA1B, GPC1, SRSF3, PHF19,
KPNB1, PTGES2, DEF8, RECK, TUBB4B, SPARC, WNT11, GOLM1, PARP2, PGP, TMEM160, MMP24, EEF1A2, CD320, SAC3D1, SAFB, CALB2, PCLO, TXNRD2, NDUFB10, ESCO2, CLSPN, NOL12, ZXDB, FUS,
TIMP3, BOP1, EIF3B, SNX5, CRABP2, AOPEP, HACD3, KIF5B, NTMT1, EEPD1, RECQL4, RBFOX2, PFDN1, FZD2, RAB7B, ILF2, ACOT7, RBM14-RBM4, ASIC1, HNRNPU, TRAP1, SSH2, ARL4C, POLR2I, AP2S1,
LAPTM4B, HSPBP1, UNC13D, HSD17B4, RAN, RRP36, RAD51, SLC25A10, MRPL30, PSMC3IP, PLK2, PSMD8, NES, BIK, KRTAP2-3, TNNI3, NUDT15, TRIP13, CEP76, TSEN15, PMF1-BGLAP, CREB3L1, LMNB2, EFR3B, THOC6,
CNN1, MANEAL, AK1, HDLBP, ALDH1B1, ZWINT, PSAT1, DGCR6L, C1orf198, SUV39H1, FANCD2, CHCHD2, CCT5, MCM10, HIRIP3, MCM6, PBK, SLC25A21, ELAVL1, EIF2S1, PSMB5, MTCH1, NCAPH2, PRELID1, FANCG,
CCL26, KCNH2, TIMM13, PRC1, NCOR1, INTS7, GNPDA1, ANXA10, FSCN1, MFSD2A, MYH9, SNRPC, TYMS, FES, RASSF4, SLBP, TACC3, MCAM, FOXS1, BMS1, MN1, SMG9, NDUFA9, FBXO5, XPO1,
DAG1, AFMID, DKC1, SDC1, DAGLB, CIRBP, SDK1, MRPL12, NHP2, STRA6, ZCCHC17, RBL1, RBM3, KLK6, SH3D19, PRPF31, ANO10, SNRNP25, SPATA33, CTSC, RPS14, CNOT9, GINS1, PDXK, AHSA1,
NEDD8, TBCB, MMACHC, ANAPC15, SF3B5, MRPS34, CDKN3, MCM5, C1QTNF2, DGCR2, ANP32E, POLE4, TPX2, AFG3L2, WNT5A, DSN1, ANXA6, RAB15, URGCP-MRPS24, LZTS1, CENPN, SLC2A1, PAICS, DENR, ABHD12,
LCTL, AKR1B1, UNG, OIP5, ANXA1, SLC25A15, EFTUD2, GADD45B, ITGAE, MRPL57, HSPD1, CDCA5, LGMN, ZNF749, RANGAP1, GPS1, FUCA2, MESD, SUPT16H, NUP93, P4HA2, SRSF9, CBX2, HSPE1, AMPH,
LDB2, PIKFYVE, TXN2, TP73, COL1A1, ALPP, HSPA5, TOMM5, POLR2F, AKIP1, RNPS1, TMPO, ARL17B, SNRPA, MTFR2, EIF3C, ESPL1, NRIP3, MICA, EXOSC5, MICOS10, TCEAL2, CDA, RNF187, ANAPC5,
PGRMC1, CCDC85B, IPO4, KTN1, TRNT1, SLC12A7, NOC4L, CISD3, RAD54L, FSTL1, RBM8A, LIMS2, FAM229B, CNN3, NOLC1, RUSC1, GGH, EIF3I, LRPAP1, CDT1, PYCR1, PDPN, RFC5, FHOD1, ILF3,
TTF2, USP13, MASTL, SKA3, GNB1, SYNGR1, TCF15, MYH10, TNS3, KIF20B, MAP3K20, HDGFL2, RMI2, CHTF18, ZCCHC24, KIF22, DDX56, CCHCR1, TSPAN4, CKAP4, GMPPB, MPP2, CCND1, HAX1, CSTF2T,
MTG1, ASL, BABAM1, IL31RA, CHAMP1, SFXN2, ATP1B1, C12orf75, TXNDC5, S100A9, ADAMTS12, GNGT2, USP39, MRPL37, CCT6A, EPHB3, GPR162, WDR18, LOXL4, TMED9, CCDC167, HOMER2, PAQR8, HSH2D, SNAPC1,
STIP1, CA12, KDELR2, CALM1, SUN1, PRPF4, ROGDI, LSM6, PARP1, FICD, TGFB2, PROSER2, SDC2, NOP56, HIVEP3, DNAJC8, GSG1, PGAM4, KIF18B, EXOSC8, RTCB, GFM2, MXD3, UQCRC1, LRRN1,
GLO1, CAMK1, PPME1, VDAC3, ATP5PF, GINS4, DCLRE1B, ANP32B, RUVBL2, ATAD3A, TOP2A, RBM10, STOML2, C1orf122, COA3, EIF4A3, CNPY4, TOPBP1, ZNF335, TIMM23, ARMCX3, GPD2, KCNJ3, CLPB, NANOS1,
NAT10, HOXD11, WDR5, POLR2L, PRIM1, DNM1, PKP2, TUBGCP3, POLD1, KEAP1, CDC23, CENPO, BABAM2, GET4, GLIS2, L1CAM, CBX1, PDLIM2, SIN3A, NCBP1, TRAIP, TBCD, PLAC8, RASSF7, ATRIP,
FANCI, TMX2, POLE, GPT2, PVR, SERBP1, NFE2, ICMT, NMT2, PDIA4, UBE2D4, UNKL, CGB8, LY6K, CENPW, CCT4, RCOR3, BRF2, AJUBA, IMMT, NCAPH, DHRS13, PAF1, HSPB1, DCPS,
LSM5, CCDC85C, SVIP, TFRC, MANF, KPNA2, CKB, SHMT1, BUB3
